# Dimethyl fumarate_LS 180

Organism: Homo sapiens
Source: Harmonizome dataset Tahoe Therapeutics Tahoe 100M Perturbation Atlas
Set type: drug perturbation
Association: gene-drug perturbation associations by differential expression of gene following drug perturbation
Measurement: gene expression by RNA-seq

Dimethyl fumarate perturbation in LS 180 cell line (Tahoe Therapeutics)

Increased expression (100):
CEMIP, FAT1, GPRC5A, ITGA6, EZR, TNS4, NDRG1, SPTBN1, AGAP1, FAM13A, ANXA2, FLNB, DSPP, KRT8, ASPH, TXNIP, ACTN4, SLC2A1, FTH1, MYH9, TNFRSF10B, PRELID2, ARHGAP32, GPHN, ARHGAP26,
SLC12A2, SLC7A11, RREB1, MED13L, PPP2R2A, GRIN2B, CCNY, PRSS3, CDC42BPA, MGAT5, EREG, EEF2, CD46, ZNF292, RNF43, FHIP1A, ESYT2, ANXA11, H1-0, EPHA2, TRIM2, HSPA8, CADPS, UBA6, MACF1,
PRAG1, ENO1, YWHAZ, NPSR1, SLCO1B3, SRRM2, PABPC1, ANKRD11, LPP, CALB1, GREB1L, ATXN1, UBE2H, GRB10, GMDS, ARHGAP12, RPL3, RHPN2, AKAP13, KMT2C, ITPR2, DNM2, MDM2, NALF1, PTEN,
LDHA, DSCAM, SERPINB1, P4HA1, CNOT1, ABHD2, SHB, VEGFA, HSP90AA1, DHX15, CDH17, MED13, FOS, FHL2, LRCH1, LRBA, KDM4C, BAZ2B, PPARG, BIRC6, CENPF, EHF, PTK2, DENND4C, TCF7L2

Decreased expression (100):
HSPA5, TMSB10, RPS6, HSP90B1, PTMA, TPT1, RPS19, RPLP1, RPL34, RPS8, RPL35A, RPL12, RPLP2, MT2A, RPS23, EIF1, RPS24, RPS27A, RPS29, RPL36, AGR2, S100P, RPL31, RPS25, RPS27,
GAPDH, FTL, RPS3, RPL32, CD55, RPL7, S100A9, RPS13, RPL23, RPL9, ATP1B1, RPL37A, RPL26, S100A6, RPS12, RPS14, RPS16, RPL38, RPL18, RACK1, IER3, S100A10, RPLP0, RPL19, RPS11,
RPL8, RPL36A, MT1X, MT1E, RPS20, RPS21, RPL5, RPL30, POF1B, RPS10, RPL17-C18orf32, GDF15, ISG15, PNRC1, RPL35, GFPT1, TAF1D, RPL28, NPM1, COX4I1, RPL11, CALR, RPL7A, RPS15, RPL10A,
SELENOK, SOX4, RPL27A, SLC25A5, EIF5B, TFF1, BTN3A3, RTN3, RPS17, PSMA7, TFF3, BTG1, SEC61G, COX7A2, RPS5, CCND1, UQCRB, RPL36AL, RPL15, NPR2, NAP1L1, CCNI, EEF1B2, TBCA, CALM1
